Organism: Homo sapiens
Source: Enrichr library LINCS L1000 Chem Pert
Set type: genes differentially expressed after treatment with a drug or compound
Resource: https://clue.io/

Up-regulated or higher (50):
ACTC1, AMDHD2, AMIGO2, ANKRD27, AREG, BAG2, BLNK, CCN2, CDC42, CLC, CLPX, CLSTN1, COL14A1, COMP, CRELD2, CTSZ, DDR2, DSE, GOLGA8A, GPX3, GSN, H2BC8, HOMER1, KLK11, LGALS4,
MT1E, MT1F, MT1G, MT1H, MT1HL1, MT1X, MVP, PLA2G2A, PLBD1, PPP1R3C, PRRC2C, QPRT, RBM25, RBP1, SCARB1, SDC4, SERPINE2, SH3BP5, SOCS2, STAR, TCL1A, TIMM17B, TOMM34, UCHL1, UGCG

Down-regulated or lower (46):
ABCC6, BEX3, C3, CCNE2, CDK1, CDKN2C, CLEC7A, CXCL11, CXCL13, CXCL9, DDX3Y, DLD, DPYD, DSP, FAS, FMO5, GATA3, IFITM1, ITGB6, KCNJ16, KDM5D, KRT15, LTF, MAFB, MAOA,
MYH10, NAMPT, NEFL, PACSIN3, PGGHG, PIP, POMZP3, RAB31, RNASE4, RPS4Y1, SLC37A4, SORBS2, TCIM, TF, TNFRSF10B, TNFSF10, TOP2A, TRD, TRDV3, TRIM22, UBE2C

Gene set: LJP008 MCF7 24H-GSK-461364-0.37
